Mitofusins Lipid Mediate Fibrosis GSE115730 1
Mus musculus, Enrichr library RNAseq Automatic GEO Signatures Mouse

Study: GSE115730
Set type: genes differentially expressed between conditions of a GEO RNA-seq study

Up-regulated or higher (250):
Shisa5, Glud1, Ncln, Phc2, Gnai3, Slco2a1, Amfr, Ppp1r18, Septin4, Glipr2, Pex14, Map4k4, Zc3h15, Drap1, Hmgcs1, Gja1, Atp6v0d1, Zfand3, Rubcnl, Rab5if, Lpcat3, Abcd4, Adss1, Nek6, Vav1,
Limk1, Rhoa, Mpeg1, Ca2, Themis2, Ppp1ca, Rnaset2a, Leo1, Apobr, Snx30, Acads, Antkmt, Epn3, Got2, Akt1s1, Ndufs8, Spg21, Nkiras2, Prkacb, Shb, Calu, Pld3, Dbi, Ctdnep1, Lrrc8d,
Stx8, Prnp, Chmp4b, Nectin1, Polr1c, Spi1, Ghdc, Ciao2a, Vim, Abi1, Ttll7, Tmem238, Hpcal1, Jkamp, Ugcg, Emc10, Tnfaip3, Plek, Pabir1, Fndc3b, Gsk3a, Nedd8, Fxyd5, Scx, Pigs,
Phb1, Pim1, Etfb, Agpat3, Dcakd, Pbxip1, Hspg2, Rftn1, Rnf149, Fdps, Btf3, Sh3tc1, Impa2, Msmo1, Klhdc2, Clptm1l, Sftpc, Plbd1, Tgoln1, Cndp2, Acot7, Atxn10, Snx20, Jak3, Pde4b,
Fam110b, Ctnnbip1, Edf1, Slc25a1, Nrros, Minpp1, Actr3, Cxcl15, Hmgn1, Nectin2, Tjp2, Nudt1, Eepd1, Abhd17a, Tmem98, Atp5f1a, Smarce1, Bex3, Abhd12, Klhl22, Syk, Tomm6, Ccz1, Ndufb3, Fah,
Mal, Ndufa7, Ppp2r1a, Ccdc88b, Trip6, Fdft1, Cldn18, Jpt2, Sh3pxd2a, Abcc4, Il17ra, Snx7, Tnfrsf1a, Ndufs2, Igsf5, Elovl5, Nomo1, Rpl15, Eif5a, Arpp19, Rai14, Rala, Serpinb9, Nmt1, Adipor1,
Slc25a39, Cox4i2, Inpp4b, Gm6166, Ccm2, S100a10, Cst3, Sema4d, Evi2a, Rab5c, Pop7, Hadha, Pstpip1, Zdhhc18, Prr13, Vps53, Hcls1, Ube2e3, Dok2, Bscl2, Gngt2, Ndufb5, Arhgef15, Ndufb8, Lgals8,
Ly6c2, Map2k2, Cd52, Gnai2, R3hdm4, Rab8a, Pik3r5, Paqr8, Slc25a26, Abhd2, Tspo, Tceal9, Glrx, Laptm5, St3gal3, Pla2g15, Retsat, Pdlim1, Ube2s, Clptm1, Skap2, Rnpepl1, Serpinb6b, Pmpcb, Borcs8,
Amotl1, Lta4h, Epn1, Rpl22l1, Plod3, Plekhh2, Scamp1, Gabpb1, Ccdc68, Cyrib, Cpne2, Enc1, Rap1b, Plekhb2, Stk10, Ppib, Rad23b, Tle5, Atp5f1d, Glmp, Col4a1, Snx1, Trim8, Itga7, Tprg1l,
Acox3, Grk2, Ptpa, Ston1, Mbd3, Atp5pd, Bloc1s4, Cmtm6, Blcap, Lrp2, Dpp9, Ptpn9, Coa3, Plin2, Atp6v0c, Scd1, Tgfb1, Ube2r2, Nudt2, Elovl1, Uba52, Gas2l1, Itgb1, Reep3, Fyb1

Down-regulated or lower (250):
1700024G13Rik, 1700030J22Rik, 4930562C15Rik, 6820408C15Rik, 9130230L23Rik, A830018L16Rik, Adgb, Adh7, Agbl2, Agr3, Ak7, Ak8, Ak9, Akr1c14, Mak, Ankfn1, Ankrd33b, Ankrd45, Ankrd65, Aqp4, Armc2, Armc3, Atp2b2, Atp2c2, Bbof1,
Bbox1, BC051019, Bmpr1b, Cacna2d1, Calml3, Calml4, Catip, Ccdc121, Ccdc13, Ccdc146, Ccdc17, Ccdc170, Ccdc180, Ccdc187, Ccdc24, Ccdc30, Ccdc39, Ccdc40, Ccdc60, Ccdc74a, Ccdc78, Ccdc81, Cdhr18, Cdkl4, Cep126,
Cep83, Cfap100, Cfap157, Cfap184, Cfap206, Cfap221, Cfap251, Cfap263, Cfap299, Cfap43, Cfap45, Cfap46, Cfap53, Cfap54, Cfap57, Cfap58, Cfap61, Cfap69, Cfap70, Cfap74, Cfap77, Cfap91, Cfap96, Cimap1b, Cimap3,
Cimip5, Clxn, Cmbl, Col4a6, Col8a2, Crybg2, Csrp2, Ctxn1, Diras2, Dlec1, Dnaaf1, Dnaaf11, Dnaaf19, Dnaaf3, Dnah1, Dnah10, Dnah11, Dnah12, Dnah2, Dnah7a, Dnah7b, Dnah7c, Dnai1, Dnai2, Dnai4,
Dnai7, Drc1, Drc11, Drc2, Drc3, Drc4, Drc5, Drc7, Dync2i1, Dynlt4, Dzank1, Ect2l, Eef2k, Efcab12, Efcab6, Efhc1, Elmod1, Eml1, Enah, Enkur, Eno4, Entpd5, Erich3, Esrrg, Fam161a,
Fam161b, Fam216b, Frmpd2, Glb1l2, Gm11992, Gm12695, Gm20661, Gm973, Gna14, Gprc5c, Hoatz, Hs6st2, Htr1b, Ift54, Ift56, Ift88, Iqcg, Iqub, Kcnrg, Kif19a, Kif26b, Kif27, Kif9, Kndc1, Ky,
Lca5, Lhb, Lratd1, Lrguk, Lrrc26, Lrrc34, Lrrc36, Lrrc43, Lrrc51, Lrrc56, Lrrc78, Lrriq1, Lypd2, Map3k19, Mapk15, Marchf4, Mdh1b, Mlf1, Mns1, Mr1, Myb, Mycl, Nek11, Nfe2l3, Nme5,
Nme9, Nrarp, Nxph3, Odad2, Pcp4l1, Pcyt1b, Pih1d2, Pir, Ccn3, Porcn, Ppil6, Prom1, Prr18, Ptprz1, Rab11fip4, Rab36, Rabl2, Rassf9, Rbm24, Rgs22, Rp1, RP24-160I20.1, Rsph1, Rsph10b, Rsph4a,
Saxo2, Scn5a, Six1, Slc16a12, Slc16a3, Slc2a12, Slc38a1, Sox2, Spag16, Spag17, Spag6l, Spag8, Spata17, Spata18, Spata6l, Spef2, Spmip6, Stk33, Stmnd1, Sult1d1, Syne1, Syngap1, Syt5, Tbata, Tekt1,
Tekt2, Tekt4, Tmem232, Tnn, Trp73, Tsnaxip1, Tspoap1, Ttc12, Ttc16, Ttc21a, Ttc29, Ttc34, Ttll3, Ttll6, Tulp3, Tymp, Ulk4, Unc79, Vwa3a, Vwa3b, Wdr93, Wnt11, Wnt5a, Zmynd10, Zmynd12
